GSE255680_2_v_0_igf2_mouse
Mus musculus (genes given as human orthologs), Harmonizome dataset RummaGEO Gene Perturbation Signatures

raw264.7 cells ctrl vsv cell line wildtype infection vs pm cells igf2bp3 ko vsv cell line knockout infection (RummaGEO, )

Study: GSE255680
Link: https://rummageo.com/term-search?q=GSE255680
Set type: gene perturbation
Association: gene-gene perturbation associations by differential expression of genes across RNA-seq samples from NCBI GEO
Measurement: gene expression by RNA-seq

Decreased expression (1464):
SRRM1, ANLN, USP53, SLC38A6, RIOK2, NSD2, FARSB, STRBP, CYC1, RRM1, MED14, PWP2, RHOQ, PRMT5, BRAF, CLSTN1, DNAJC2, SNX14, EIF4ENIF1, METTL4, TIMM44, SSR2, SLC38A1, IQGAP3, CENPF,
RBM45, TOP2A, CCDC50, C11orf98, PRAM1, WDR5, FUT2, TCP1, CCNB1IP1, DHX33, MAD2L1, CITED2, NCS1, PSAT1, CORO1A, TACC2, ISYNA1, THG1L, SUV39H1, NOPCHAP1, HNRNPA0, HMMR, NDUFB3, TUBGCP3, PSMD11,
ANGPTL2, SRRT, AK4, TXNL4A, SLC16A3, LRP8, TRIP13, EIF4A3, CPSF6, SSBP4, NIP7, MRPL13, DROSHA, UBAP2, TTF2, RFC4, CYCS, ORC6, UBQLN4, RETREG1, ARRB1, IMPA2, URB2, CBX3, RBM14,
DTYMK, NRM, WRNIP1, POP5, UBE2I, SERINC2, CENPA, SLC25A5, ZWINT, SFT2D2, POLDIP2, UBE2N, HNRNPA2B1, LTB, NOC4L, HBS1L, RBM38, PRPF19, BRIX1, KDM8, KLHDC10, HARS1, UBAP2L, AEBP2, AURKB,
UTP20, PFKL, MDN1, ZNF451, ASH2L, ILF2, ENKUR, NARS1, APOO, TIGAR, MRPL17, LRRC75A, INTS3, ATP1A1, SLC30A4, LARP7, CENPU, UQCRFS1, POGLUT2, AAAS, EPS15, TAF4B, PSIP1, NUP88, ACAT1,
PDXDC1, KRTCAP2, LUC7L, GDPD5, GLE1, TK1, GNPNAT1, DST, JMJD6, HIKESHI, NPM3, NOP14, OTUD6B, COX18, ARHGAP45, MTHFD1, RFC1, SLC25A38, SSR1, FTSJ3, ANP32A, SLC16A12, ZNF106, VPS13C, KIF18A,
YARS1, SGO2, TTC39B, ATP13A2, PPM1G, DARS1, ABCB1, THOP1, MRPL9, NUDC, PANK2, HAT1, SMYD2, CNNM1, PGK1, DDX43, TBXT, ATP5MC3, EIF2S1, NOP16, IRAG2, NFAT5, DNMT1, SEPTIN10, ITPR3,
ALDH16A1, STARD7, KIF20A, APEX1, PARP1, PUS1, FAM133B, PPHLN1, RAVER1, TGFBRAP1, PLA2G6, SNRPA, NUP210, SRSF1, TELO2, MARS1, PRIM1, RNF151, KIF2A, NDUFV2, PCNT, HNRNPH1, TCERG1, GCN1, RBBP7,
ZGRF1, NADK2, EBAG9, SNRPD1, TOMM70, XYLB, MYO7A, ZMYND19, EZH2, GFM1, PRR11, SPIDR, STMN1, PPAN, ESPL1, IDI1, LARP4, RWDD4, FASTKD4, NDE1, C1orf21, GLRX5, NACA, ADAM18, PTEN,
MAPK8, CDC25A, MSH6, PNN, NUP54, PABPN1, CCT4, E2F2, STXBP1, PPAT, TTK, ELMO1, SLC16A1, ALOX5, DYNC2H1, NOP56, AGTPBP1, EML4, MTAP, ACO2, CSNK2A1, SMC1A, SEH1L, C9orf40, PUM1,
MRPL18, ZW10, CCDC47, NIN, HSPBP1, RHNO1, TMEM98, ERH, RANBP1, SUMO3, CD74, MED8, CIP2A, SETX, AMOTL1, SLC6A13, ACTL6A, RNF26, POLR2B, EIF3B, NUDT4, SRSF10, IGFBP4, PPFIBP1, CD14,
KAT2A, SNRNP70, SYNCRIP, ATRN, ATP11B, PRKAR2A, MBNL1, KHSRP, SH3BGRL2, FAT1, PAFAH1B2, CRY1, SPIRE1, CBX1, RUVBL2, MRPL38, CTC1, GEN1, METTL25B, TBKBP1, SPINK14, BRME1, DOK2, ZCCHC14, MPRIP,
EIF4E, STRAP, UHRF1, ORAI3, HOXB13, NOAZFP, RRS1, POLR1B, MMUT, HIPK1, THEM6, POM121C, SERBP1, IPO7, NSMCE4A, RANBP3L, ADK, SNRPB, NLRP3, MTO1, DEPDC1, CBX8, SNRPD2, NOL8, LMNB2,
USP10, SYCE2, DUT, CDK5RAP2, ARC, CCT7, NUP155, FXYD2, CDCA8, PPA1, PCBP1, TOP2B, ALDH1L2, GABPB2, PLP2, EFTUD2, NOP2, GATM, HNRNPF, FEN1, UQCRC1, RECQL, CCT6A, STIP1, PURB,
ARSB, POLQ, SUPT16H, PHB2, GPD1L, TAFA2, KCTD3, DNAJA1, CLPB, NDRG1, NUDT3, EXOSC2, PXDN, NOP9, DPH7, RANGAP1, TPI1, WDR6, RFX7, NUP160, ZBTB12, ATP13A3, GRWD1, SSRP1, ALYREF,
OGFOD1, CEP295, TIMCC, B3GALNT2, FOXK2, GAS7, GARS1, GALK1, SERINC3, FOXM1, VASP, PLK4, GTPBP4, RIPK3, AK6, TRIM59, POLR2M, CHAF1A, PDS5A, SLC2A3, IP6K3, ANKH, KIF14, CENPE, CACTIN,
ATP2A2, BMERB1, STING1, YLPM1, ATAD5, MRPS5, MRPL16, MRPS6, FASN, CD81, GTF3C1, PRKCG, CENPL, SKA2, EPB41, EIF4EBP2, RTEL1, FANCM, PTCH1, WDR43, IDH3A, LDHA, MYO6, PRKCA, SYNGR3,
HNRNPU, KANSL2, ATIC, PRRC2C, ARPC5L, MAP3K4, E2F6, ALG6, PCLAF, HSPD1, CD33, FNBP1, SCRIB, DHX15, RAC2, LSG1, PUM3, CDK4, TADA1, EIF2B3, NCAPD2, CKAP2, GSTCD, HSF1, HSPA4,
AMPD2, MARVELD1, INTS10, PLEKHG5, TAF1D, HMGB1, HEATR1, SORBS1, TNPO3, USP48, PRPSAP1, CHKA, PREP, PRIM2, RUVBL1, SATB2, CEP152, ADSL, BYSL, NF2, FADS2, PTPN22, ITGB4, ORC2, TXNDC5,
DR1, UBE2V2, LSM6, PAXIP1, RPIA, PALS2, EMSY, IDH3G, PARPBP, DPH1, FNTB, PRMT7, HMGN1, OLFM1, PELP1, PRPS1, PRDX3, RYK, MELK, TIMELESS, RHOF, NCAPH, SMG5, SNRPF, ARAP3,
MCM7, SLC38A2, HAUS5, SKP2, ERMP1, FANCI, HDAC2, GLS, FASTKD2, OXSR1, HSP90AA1, DPY30, AMBP, DMRT2, HJURP, LMNB1, MTREX, DCLRE1B, ITGA10, BZW2, PRPF8, TUBA1B, KIF11, CNBP, SFPQ,
TANC1, ATAD2, HEATR3, SLC25A4, PITPNB, PDLIM2, PIGG, TP53, TRIM37, RPAP1, LRIT3, DAB2, TMEM38B, EIF4G3, KIF15, CRELD2, LYRM4, MRPL19, NEK2, ZNF512B, MCMBP, MIF, TIMM8A, RAB31, PTK2,
POGLUT3, NT5C3B, SMARCA5, PSMC6, BIRC5, EIF5A, BIVM, HMGB3, NR0B2, CACYBP, UBE4B, GNL3L, BCCIP, NSUN2, CENPM, RSL24D1, DAP3, RBM28, CNTRL, MYLK, POLE2, SARS1, PYCR1, CSTF3, YBX3,
PDPR, PRC1, GYS1, CHD1, UNC119, PMF1, UCHL5, TRMT2A, RPRD1B, EIF3A, FLT1, SEPTIN6, CCNE1, NOL9, EIF1AX, HSPA9, SLTM, ELAC2, CRTC2, WDR36, NUDT5, CAND1, SFXN1, RPS27L, PHF12,
SSB, TDRKH, CPNE8, CHEK1, KDM2B, TTC32, TAMM41, DGLUCY, HMGA2, USP1, HNRNPR, PGM1, DHX9, TTC27, IL33R, POP1, GPATCH4, HNRNPA1, EDIL3, ZYG11A, MRPL12, GOLIM4, RBM10, CKS2, ZC3H14,
KNSTRN, GPD2, FUBP1, IARS1, SRSF2, IPO11, TNK2, NAA10, HPF1, CNOT10, E2F4, VMA22, CENPN, MCM3, LAP3, LIG1, SMC4, PES1, RPL7L1, SLX4, AARSD1, LPCAT4, TUBG1, NCDN, POLR2F,
SRSF11, NDRG2, GCK, PIMREG, NOP58, PTCD3, SMC3, ZDHHC16, SSBP1, SAMM50, BUB1B, PDS5B, PAK1IP1, DCPS, PHGDH, CHD1L, FERMT3, SNRNP40, HROB, RAD50, PKP2, GMPS, PTPN4, CFAP251, UBR5,
OSTN, SNX9, SRSF7, IFRD2, RAB3GAP1, PHF6, NCAPG2, C18orf54, DCPH1, TIA1, MFSD6, TULP3, ABCE1, NFX1, IMPDH2, HMGB2, POLE3, HSPH1, SPEG, SRSF9, THADA, TBL3, MCM3AP, DDX10, LSM2,
CX3CR1, GTF2I, LZIC, RPA2, CLEC5A, PCM1, RALB, PTPN7, POLA1, EMD, POLD1, SRM, NRAS, NOA1, CTBP2, ST3GAL6, TIPIN, ME2, SLC39A14, PDCD5, SBNO1, PFDN4, CDK1, MTNR1B, ZNF827,
CNOT1, DDX56, TTLL12, ORC3, SCG5, SRSF6, DCTD, CEP76, CNOT9, COQ5, TEX30, TUBGCP4, LSM8, NPEPL1, SLC7A1, EMILIN2, DNTTIP2, DNAJC22, WDR4, ACAP1, BAZ1B, PRCC, CHTF8, KLHL27, SPC25,
PFAS, IPO8, SWAP70, EIF3G, ARHGEF7, DLST, RCC1, LSM4, UBE2V1, TOPBP1, QTRT2, NUP205, DHCR24, PDHB, COL4A5, PRXL2A, NAPB, PSMG4, RAD23B, CS, KIF23, SLC35G1, FIP1L1, EIF3D, MTBP,
MKI67, NAT10, AP1M1, LPGAT1, CASTOR2, ANP32E, BCAS2, MCM10, UTP25, CCDC88B, IPO9, CTPS1, LANCL2, RFC5, CHST1, DDX1, U2SURP, CLGN, CIBAR1, DOHH, REXO2, TARS1, BOP1, UTP18, ECSIT,
RFWD3, SLC7A5, SLBP, PRPF31, METTL13, POLR2D, MTA1, RPA1, DDX27, ZC3H18, SETD7, KPNB1, NANS, RCC1L, PPARD, SF3A1, UTP4, LUZP1, RBM8A, NUP153, UCK2, IMP4, PDIA6, STK4, TFDP1,
TIMM50, SF3B5, NUSAP1, NCBP2, TNFSF14, EXO1, SHMT2, IER3, XPO5, H2AZ1, MPHOSPH9, MRPS26, CEBPZ, ISG20L2, ACIN1, MINDY3, DDX18, NUP37, RCC2, MAT2A, PDRG1, ATP5PB, CDC25C, DIAPH3, PLK1,
CCND3, CCAR1, PAK1, TIMM21, MAD1L1, POU2F2, BUB1, BRCA1, CRYBB3, BEX3, EXOSC8, RRP1B, HDGF, SUZ12, ANKRD52, TOMM5, MRPL52, UBE2S, GFI1, FKBP5, CMSS1, U2AF2, RAD51, MATR3, SART3,
MIDEAS, CADM1, EIF2S2, AIMP2, PRPF3, PDIA4, GNL2, DHFR, MMGT1, AKAP9, HAUS6, RALY, KDELR2, MBD3, BLM, TULP4, SINHCAF, CDCA7, DENND2D, ERBB3, MRPL35, IL18RAP, CBX5, SLC12A2, PLCB4,
MRPL51, FAM162A, TONSL, EHMT1, PDLIM7, REV3L, ADSS2, SLC19A1, ZNF207, HNRNPL, NIBAN1, NASP, DISP3, ZDHHC21, FAM168B, LRP5, ZMYND8, DIS3, G3BP1, MSH2, FDPS, ASPM, DEK, GUF1, SLC52A2,
MRPL42, RRM2, PLA2G4A, DDX46, SPINK5, CEP250, UCHL3, PIGQ, CDV3, COLEC12, DIPK2A, EIF2S3, CLSPN, GABPA, ARRB2, ATP2B4, SUMO2, MBOAT1, SLC25A13, MLEC, DENR, ASF1B, PIP4K2B, HELZ, ATR,
POLA2, FMNL1, THAP4, GAR1, EXOSC10, MAZ, TMEM181, DUSP16, DBT, CAP1, DGKD, PLA2G4C, DBF4, POLR1A, BAZ1A, EEF1E1, RABL2B, XRN2, MYBL2, GTF2E2, WDR12, HNRNPAB, NUDT21, HNRNPM, PCBP2,
ZNF496, DGKG, TXLNA, FH, TUFM, RAD18, NAF1, SMC2, TAF2, MTHFD1L, FADS1, MCM5, CISD1, CEP192, SEPTIN11, BTBD6, XTBD1, LRPPRC, ATG2B, MICAL3, CRLS1, IPO13, TAL1, CEP83, CDK2AP1,
CHAF1B, CTNNAL1, INCENP, GSPT1, PCGF2, ALG10, CFAP53, PPP1R9B, CENPV, TSFM, MSH3, FHDC1, AP2A2, TACC3, UBA6, KAT14, XPOT, TRMT6, CCAR2, GOT2, CXXC1, MFNG, BDP1, PBX3, LRRC47,
HDDC3, SPC24, ARHGEF6, SIPA1, TTLL4, TRIM44, SCRN3, DNAJA3, USP24, NOLC1, POLE, TAF1, RAPGEF1, ADCY2, MRPS2, PPP1R14B, CDC20, NUP107, TPX2, BRI3BP, MAGOHB, KMT5A, SIT1, DLX4, NOS2,
MAK16, CP, GREB1, DDX39A, HMGN5, DAZAP1, TSPEAR, POLD2, RDX, TOMM40, RTN4IP1, CISD3, OAT, MIS18BP1, PDHX, PITPNM2, MLLT1, SNTB2, CNOT6, TOM1L1, SMYD5, SUCLG2, CARD9, CHERP, DCUN1D5,
BRCA2, KNTC1, AKAP8, EMC6, DUS4L, SEC14L2, ERCC5, ERP29, FBXO21, PCNP, VPS13A, CDC37, SHB, ARHGEF40, ANP32B, AQR, CCND2, SHPRH, BCAT1, SMPD4, EHD1, BRIP1, PSMD5, MDH1, CEP55,
VMA12, CUEDC1, MYOZ1, YWHAE, RNF126, ERC1, NEIL3, EIF1AD, ZNF706, RRP12, MYH7B, UBA2, TRMT1, PGAM5, CHCHD4, MIX23, ATP5F1A, C1QBP, ELAVL1, NIFK, NAP1L4, H1-0, NET1, CWC22, ROCK2,
PALD1, EPHA2, IRAK1BP1, PMPCA, SYCP1, SSX2IP, COX14, ATP5F1B, SYNE3, NAP1L1, LONP1, PACSIN2, FNBP1L, DDX3X, GLO1, SRSF3, CIT, CEP68, ST3GAL5, SPATS2, CDC123, ABRAXAS1, FKBP4, COPS7B, PABPC4,
GLYATL3, POLR2H, NCAPH2, EIF3E, SNRPG, HYOU1, POLI, KIAA2013, UEVLD, CCT5, TNPO1, PTGS1, XPNPEP1, EHD2, MOGS, NSL1, STAP1, EBNA1BP2, TES, MED19, TTC21B, EIF2D, PCYOX1L, PSME3, AMMECR1,
MTR, HCFC1, NHSL1, CCNB2, CPLANE1, ALDH18A1, DHX29, WDHD1, ANAPC1, ABCF2, POGK, NVL, LIMD2, PAPOLA, TIAL1, PBK, SLC2A6, DKC1, PTBP1, TRIM28, CFAP97, DNPH1, SF1, CDKN3, TOP1MT,
LRRC49, DPP9, DNAJC9, URB1, NUDCD1, TCOF1, TRUB1, INPP5D, CD72, AGMO, IVNS1ABP, POLR1G, MIGA1, ORAI2, PIP4P2, KIF2C, UMPS, MRPS35, ITGA4, AK2, MCM2, SMNDC1, GALNT7, NCAPG, DEF6,
RBPJ, SMARCA2, SMARCC1, MYBBP1A, CAD, AATF, PHF10, ATM, VARS1, SLC1A5, FAM135A, RAD21, SAE1, NOB1, EMG1, CKS1B, NUP93, SLC25A12, DTL, ATP2A3, GNL3, PPP3CB, NEMF, TDP1, SF3A3,
TUBB, RASGRP3, HDLBP, NCLN, IARS2, UBTF, BMS1, KDM1A, GPAM, THOC3, MRPS7, NDUFAF4, ALDH9A1, TPR, TMEM176A, CCNB1, CCT8, WDR75, AHCTF1, ETS2, KIF22, LBR, LSM3, SLF1, NDC1,
CCT3, CARM1, TFB2M, ASNS, PAN2, RSL1D1, PRSS16, CCNA2, PITHD1, MEF2C, MCM4, PPIL1, PSMA1, TUBB4B, ARL6IP4, USP37, DMPK, DNALI1, CCDC88C, GTF3C2, ZFP91, XRCC5, ELOVL6, SET, CDCA3,
CKAP5, AARS2, TRIM27, DDX21, COPS5, DLGAP5, PPID, CSE1L, PREX1, PSMG3, NMRAL1, POC1A, PARM1, WDR3, NXT2, CCND1, TSN, ARHGAP11A, RASA2, NUF2, ARFGEF1, RACGAP1, HIRA, SENP3, PSPC1,
NUDCD2, SSBP3, NOL10, CINP, FARSA, PRKACB, GRK6, DCTPP1, CSTF2, GON4L, TMPO, INTS7, CYB5B, BBS7, SDAD1, ASB4, LSS, JADE1, CDC42SE1, DNAAF10, CASS4, WDR77, UBE3C, COASY, CTBP1,
ERICH3, ALKBH8, NOP10, POLH, MYO1D, ECHDC1, PARVG, SPRED2, IGF2BP1, SLC5A3, HNRNPD, SIVA1, PUS7, MDH2, MCM6, MRPL10, CDCA7L, AIFM1, TSC22D4, JADE2, API5, HIRIP3, HACD2, LYAR, NUP188,
SEPTIN2, GART, SLC7A6, KIAA1671, TTLL1, PIM2, CKB, UTP6, TSEN15, PA2G4, PDK1, TYMS, CNOT7, CPSF1, S100A4, MYEF2, XPO4, TARDBP, SNRPB2, GTF2A2, PRRC2A, PRDX5, RBBP4, STIL, KIF4A,
NCBP1, TSLIG3A, KIF18B, EXOC3L2, OTULIN, ATP1B3, PTGIR, DDX51, TSR1, EIF2B1, SPATA13, NUCKS1, NCOR1, POT1, BRD7, MANF, HNRNPK, ACTL7B, FUBP3, CFAP44, ETF1, PRPF4, HELLS, WARS1, PRMT1,
SF3B3, SLC43A3, ISY1, TRIP6, PRRG4, DMWD, TMEM176B, TMEM64, RNMT, CKAP2L, OLA1, ZFHX4, ZNF280B, SLC4A7, BCL7A, SMPDL3B, CBFB, REEP6, FHL3, RRN3, KIF20B, ANGEL2, EPRS1, ME1, RRP15,
BMPR1A, FBXO5, CDC6, SNU13, FKBP3, GLP2R, MGAT4B, SEC24C, EXOSC1, NUP85, PRKDC, CLASRP, NCF1, GSR
